Organism: Homo sapiens
Source: Enrichr library LINCS L1000 Chem Pert Consensus Sigs
Set type: genes differentially expressed after treatment with a drug or compound
Resource: https://maayanlab.cloud/sigcom-lincs/#/Download

Up-regulated or higher (250):
DBF4 WASL KLK3 NXN ARG2 ISLR IMPA2 AZGP1 NR0B1 BAG3 PDLIM5 CXCL13 SERPING1 MRPS30 CSTA MET SPON2 FMOD PAPSS2 IGFBP1 DIPK1A TMEM100 REV3L ASPH ABCC2
VGLL3 PPL C1S ADAMTS5 DPP4 IL1R2 S100P WTAP KIF20A BAG2 CD163 HSPB8 WASF1 BOP1 GPX3 TMEM165 RUNX1 CRYAB NR1H3 PIR IL32 IGFBP6 CANT1 PXDN RTN1
DES FIS1 TRAPPC3 TXNDC9 WT1 PUF60 MEST EXT1 POLR3G FEN1 BLVRB ALDH3A1 LBP TNNT1 KIAA0930 CLU MOCOS NPTN PCLAF AKR1C1 SLC38A6 ABCB6 EEF1A2 APOC1 COL3A1
TYMP GSDME NCAPD3 KRT14 EMP2 USP7 CYP1B1 PCOLCE2 PLA2G7 NDUFS6 EFEMP1 UCK2 VSIG4 GPX2 SLC1A3 GLRX2 CFD CDC42EP4 ADA TGM2 AKR1C3 LUM COX7A1 SFRP4 CDO1
ELAC2 CYP4F11 ARPP19 PPP1R1A HMOX1 TMEM176B AADAC TMEM70 BRIX1 GCLM TAF5 TM4SF1 MLLT11 C1QB CES1 NOTCH2 CFH NEFH NOTCH1 NTS CP PTGDS OPN3 ALOX5 IFI30
CD14 SRD5A1 TACC2 CCL19 DCN TPD52L1 PTN HEATR1 KLK2 P3H2 SUV39H1 ICE1 DOCK4 YBX3 COLEC12 ODC1 ADCY9 CPS1 SYNM GABRE AGPAT5 LGALS3BP MYBPC1 TXNRD1 FABP4
TIMP4 FGG STAB1 ADH1B RYR1 CHI3L2 CALB2 CTSW ANOS1 SERPINF1 SPARCL1 HSD11B1 LPL LHFPL2 RAB5IF KIF14 PLA2G2A CCL8 GSTA4 AMDHD2 POLE2 ITGB1BP1 MMP2 ACSL1 ALOX15B
SUPV3L1 UGDH SCRG1 SETBP1 C1R APOD ME1 TSKU SUB1 ADGRL2 VCAM1 PTGIS AKR1C2 GOLM1 PDGFRL PRDX1 PDGFRA NKX3-1 NRIP1 PTS TRIO GCLC PDLIM3 MAOA KANK1
ALDH3A2 AKR1B10 KIF5B SOX11 CITED1 RTN2 MRPS28 GRIA2 FCER1G MSRB1 ETF1 PCNA HSPA1A SFTPB MGAT2 TYROBP PMP22 CA3 ECHDC3 PAGE4 PROCR MSMB TIMP1 TRIM16 DCLK1
AHNAK2 KDM5D C1QA BHMT2 MPPED2 KEAP1 ATP1A2 EIF1AY CILP MEOX2 ACTR3B TCF4 KRT15 CCDC86 DSE FUT1 CXCL9 HSPA4L CD320 CHI3L1 COL16A1 FASTKD3 ZCCHC2 CD58 RAB8A

Down-regulated or lower (245):
ADD3, ALCAM, ALDH6A1, ALDOC, AMT, ANXA4, AP1G2, AQP1, ARHGAP15, ASAP1, ASCL1, ATF3, ATP10B, BAMBI, BANK1, BCL2A1, BDH2, BEX4, BHLHE41, BIRC3, BTN3A3, CADM1, CAMK2N1, CAPN3, CASP10,
CAST, CCNB1IP1, CCNG1, CCR7, CD200, CD74, CD83, CDC42EP3, CDH1, CDH3, CDK5RAP3, CDKN1A, CEACAM5, CEACAM6, CEACAM7, CES3, CFAP298, CKB, COL18A1, CPA3, CRIP1, CRISP3, CRYL1, CTSV, CUL4B,
CXADR, CXCL8, CYTIP, DAXX, DCBLD2, DCT, DDIT3, DDIT4, DEFB1, DGLUCY, DKK3, DLK1, DMBT1, DNAJB6, DNMBP, DOCK10, DPEP1, EIF2S3, ENGASE, ENO2, EPHA4, ERAP2, EREG, ERGIC3, EVI2A,
EZR, F2RL1, FAR2, FCGBP, FEZ1, FGFR3, FOSB, FZD6, GALC, GALNT12, GNAS, GNG11, GPA33, GRAMD1C, GRAMD2B, GRB7, GREM1, GSN, GSTZ1, GYPC, HAL, HERC6, HIVEP2, HLA-B, HLTF,
HMGN1, HOXB7, HSP90AA1, ID1, ID3, IER3, IFI6, IFIH1, IFIT1, IFIT3, IFITM1, IFITM2, IGFBP5, IPCEF1, ISG15, ITGA6, ITK, ITM2C, IVNS1ABP, KDM3A, KRT20, LAGE3, LAMP3, LAPTM4B, LBH,
LCN2, LEFTY1, LGALS9, LPXN, LRRN3, LTBP1, LY75, MAGEA3, MAL, MARCKS, MARCKSL1, MEIS1, MFAP3L, MGAM, MICAL2, MKNK2, MMP12, MOAP1, MPO, MS4A1, MT1F, MYB, NEBL, NLRP2, NMI,
NONO, NR4A1, NR4A3, NRGN, NRN1, NT5E, OAS2, OGDHL, OLFM4, P4HA1, PADI2, PAIP2B, PAN2, PBLD, PCYOX1L, PDCD4, PDK1, PDZK1IP1, PF4, PFKL, PI3, PIP5K1B, PKM, PLAT, PODXL,
PPOX, PROM1, PTX3, QPRT, R3HDM4, RAB11FIP1, RASGRP3, RCAN1, REL, RGS4, RNASET2, RPL36, RSAD2, RTP4, RUBCNL, S100A7, SAMD9, SAT1, SCYL2, SDC4, SELL, SERPINB6, SERPINI1, SH3YL1, SINHCAF,
SKAP1, SKAP2, SLC12A2, SLC15A2, SLC25A36, SLC75A1, SMC1A, SNAP25, SNX11, SORL1, SP100, SPARC, SPATA20, SPINT2, ST6GALNAC2, STC1, SYT1, TARBP1, TCF7, TCIM, TFF3, TGFBR2, THBS1, TJP2, TKTL1,
TMEM63A, TNFSF10, TOX, TOX3, TP53, TPPP3, TREM1, TTC3, TUBB2A, TXNIP, TYRP1, UBE2G2, UFM1, YWHAZ, ZDHHC11, ZMYND8, ZNF266, ZNF395, ZNF586, ZNF665

Set: Exemestane
